Organism: Rattus norvegicus
Source: Enrichr library TG GATES 2020
Set type: genes differentially expressed in rat or human cells and tissues after a compound
Resource: https://toxico.nibiohn.go.jp/english/

Genes (64):
Zfp354a, Tnfrsf9, Crat, Zfp207, Ccdc125, Jun, Cited2, Hbb-b1, Nr1i3, Scd, Acsm5, Ugt2b1, Tob2, Ncald, Sqor, Rnd3, Arsk, Tsc22d3, Ptprf, Mlc1, Proser2, Stard13, Mid1ip1, Idi1, Syne1,
Rprm, Slc13a5, Tle1, Pip4p2, Irs2, Ly86, Klhl15, Irf2bp2, Cebpb, Gsta3, Cyfip2, Klf9, Irx3, Tom1l2, Pklr, Plk2, Tnfaip2, Per2, Alas1, Adgrv1, Zfp189, Id2, Rasgef1b, Otub2, Alas2,
Lpin1, Mfsd2a, Zfp618, Tstd1, Arl4a, Klf3, Aldh1a1, Pxmp4, Cdkn2aip, Ip6k2, Csrp2, Fasn, Clk1, Itgae

Gene list: 28d ACZ
